Organism: Homo sapiens
Source: Enrichr library LINCS L1000 Chem Pert
Set type: genes differentially expressed after treatment with a drug or compound
Resource: https://clue.io/

Up-regulated or higher (27):
- DYNC2LI1 (dynein cytoplasmic 2 light intermediate chain 1)
- BTBD7 (BTB domain containing 7)
- SH3BP5 (SH3 domain binding protein 5)
- ABCC3 (ATP binding cassette subfamily C member 3)
- BLK (BLK proto-oncogene, Src family tyrosine kinase)
- TLCD3A (TLC domain containing 3A)
- RAC2 (Rac family small GTPase 2)
- AMACR (alpha-methylacyl-CoA racemase)
- GABRB3 (gamma-aminobutyric acid type A receptor subunit beta3)
- ADH5 (alcohol dehydrogenase 5 (class III), chi polypeptide)
- ASRGL1 (asparaginase and isoaspartyl peptidase 1)
- AMDHD2 (amidohydrolase domain containing 2)
- SMNDC1 (survival motor neuron domain containing 1)
- ARHGAP35 (Rho GTPase activating protein 35)
- METTL4 (methyltransferase 4, N6-adenosine)
- VAPB (VAMP associated protein B and C)
- C2CD5 (C2 calcium dependent domain containing 5)
- RPAP1 (RNA polymerase II associated protein 1)
- AK2 (adenylate kinase 2)
- CYLD (CYLD lysine 63 deubiquitinase)
- BRCA2 (BRCA2 DNA repair associated)
- FDFT1 (farnesyl-diphosphate farnesyltransferase 1)
- KCND3 (potassium voltage-gated channel subfamily D member 3)
- ADCY2 (adenylate cyclase 2)
- KIRREL1 (kirre like nephrin family adhesion molecule 1)
- BHLHE40 (basic helix-loop-helix family member e40)
- PTK2B (protein tyrosine kinase 2 beta)

Down-regulated or lower (25):
HUS1, ZWINT, ETF1, BZW1, ITGB4, ZSCAN5A, ISL1, ZSWIM1, ZXDC, ITIH4, NAV2, KCNK15, ITGB3BP, CADM4, RRN3, PGRMC1, TUBB6, DNASE2, DNAJC1, BEX4, LDAH, MELK, AAK1, ZWILCH, ASGR1

Set: CPC006 MCF7 6H-rottlerin ncgc00025228-11-9.68
